Gene set: A549 STREPTOZOTOCIN 10NM 24H
Species: Homo sapiens
Database: Enrichr library Sciplex Drug Perturbation Signatures 2025
Set type: genes differentially expressed after treatment with a drug or compound
Resource: https://jaspar.elixir.no/

Up-regulated or higher (500):
IRF2BPL, NUDCD1, COL4A4, BRI3BP, COX4I1, EBF1, KRT18, MGAT5, KTN1, OFD1, PBX1, ADI1, CTNNA1, BRD4, H2AZ1, KPNA2, AP2A2, ITPRID2, TGFBR3, CORO1C, APRT, TOP2A, RNGTT, KIF18A, POLR2L,
CMC2, BRD2, TMSB10, CTSB, AURKA, NRP2, NCAPG2, RPL19, IFT81, SNRPB, GPHN, PKM, ZNF346, UBTF, KANSL1L, PCLAF, PPP1R12B, RSL1D1, CYB5R4, ANXA1, GAPDH, PDSS2, ADGRG6, NFIB, CAMK2D,
PDCD11, ANP32A, TGM2, BRIP1, MAML3, PSMC4, SCFD2, KYNU, ERCC6L2, CYP2S1, JADE3, MRPL19, FRMD3, TUBD1, STARD7, PLCH1, CKAP5, SLC38A2, EEF1D, PA2G4, FRS2, CTDSPL2, DAND5, ACTG1, DSPP,
GPR39, ABHD12, TM4SF1, COMMD4, BSG, PLXDC2, UQCRC1, PLPP5, PSMD3, MED12L, FGD4, DHCR7, RPSA, FTL, YWHAB, TMBIM6, ADNP, B4GALT5, CRIM1, ZNF235, TRMU, GPC1, KAT6A, SRRM2, NT5C2,
PPDPF, STX8, PDIA3, MCM7, WAC, GLYR1, CBX3, SYT1, USP48, TLN1, SMC6, GTSE1, ST3GAL1, FANCD2, PPIB, IGF2BP3, MYL6, MARCHF3, KLHDC4, BTBD2, CTNND1, METAP2, ZBTB1, KIAA1671, WBP4,
FBXW7, GALNT15, RPS6, ARID2, PCBD1, MYCBP2, RRM1, EEF2K, BAZ2B, RPL15, SEC11A, TMEM165, ALDH3A1, HNRNPU, SLC31A1, CLPTM1, RAB33B, KRT81, FTH1, BAMBI, TGIF1, ACACA, PSMB2, SPINT2, FNBP4,
DNAJC5, PUM3, ITGAV, CD63, KCTD1, SDF4, ELOF1, LIMS1, SMARCA1, TFG, SRSF2, ANKLE2, ARHGAP29, RPS5, XPOT, DENR, YIF1B, NAP1L1, RAP1GDS1, HELLS, OSBPL10, IGFBP6, ROBO1, GAREM1, NSD2,
LGALS1, FARP1, NUP155, ELOB, BOP1, SMG7, SFTPA2, H2AX, WDR62, GOLIM4, POFUT3, UBOX5, LIMD1, OLA1, COX6C, ZNF532, HEATR5B, USP39, SLC7A1, PPP1R12A, KCTD3, ITGB1, CYTH3, TIMM50, KIF11,
PNN, USP7, GPRC5A, MAPK14, NCOA1, EIF5B, TEX9, CLTC, MLH1, NEBL, AHNAK, GRB2, CENPV, PRKACB, PLEKHA6, MGST1, PHACTR4, CC2D1A, NQO1, BARD1, ZNF638, PRAG1, MEGF9, SLC38A6, MED21,
SOCS4, RPL6, ADIPOR2, TBC1D5, CCND1, AREL1, OSBPL9, ABHD2, HSPA4, POLR1A, NUP107, SH3KBP1, PILRB, NUP153, ELOVL6, LRCH1, RASAL2, PSMC5, MED13L, TPM3, RTN4, SLC7A5, HDAC4, PSMD1, MTMR1,
TKT, NDUFB3, WDPCP, PLCB4, MIPOL1, KRT8, ATRN, NRIP1, SRFBP1, TGOLN2, RPLP1, CHMP1A, MORC4, TRAM2, BASP1, PPM1G, UBR5, STK38, NSD3, HOOK3, CEBPZ, AGO2, BCL2L1, TVP23B, NHERF1,
MIS18BP1, PKN2, UGDH, MAP3K3, CCNJL, SMARCC1, SCD, CHD3, CBX5, CD151, DRC4, PLD5, FEZ2, PFDN4, RHOA, HDGF, KIF16B, SMIM44, EREG, LSG1, ENO1, EEF2, ELMO1, NOP58, YTHDF3,
WWC1, PPP3CA, ELP2, OGA, RECQL, AKR1C2, TRIM37, PCNT, SNRPA, HSP90AB1, MKI67, UBE2I, VTI1A, SSR2, MTDH, HELZ, ZNF629, S100A6, WWOX, FANCI, ARL4C, SLMAP, MRE11, BRCA1, OSBPL8,
USP15, MYO1E, USP33, RPS23, DAGLB, CENPF, LMNA, ALDH1A1, CENPE, SH3RF2, AUP1, ZC3H14, FAM177A1, MELK, AKR1B10, PRKDC, SEPTIN6, MPST, FN1, SPTBN1, ECE1, SIPA1L1, NRDC, SBF2, HMGA1,
CREBBP, DRAM1, POLR3A, DYNC1H1, COBL, HSP90AA1, SULF2, TBCE, IQGAP3, SESTD1, STIP1, SMIM14, CEP128, SLC12A2, CASK, ILF3, SAE1, GPX2, INPP4B, POLR2A, KIF1B, NCOA2, S100A10, DDX10, SLCO3A1,
POTEF, TM4SF20, RPGRIP1L, CPSF6, UBE2R2, VPS72, BRCA2, ADAM10, HUWE1, SMAD3, DNMT1, PRDX1, ADGRV1, NCKAP1, RAB8A, ORAI1, RPS11, PLS3, FOXM1, AGAP1, CAB39, CDC123, CALM2, AGR2, SRC,
GRIPAP1, CLN6, EPAS1, UQCRH, HIPK2, IQGAP1, ARHGAP11B, GNPDA1, PRC1, IRF2BP2, NHSL1, BTBD7, CAND1, SEC61A1, PDE3A, IL10RB, CALM1, SLC3A2, CDK5RAP2, SLC35F3, LMAN2, ATG7, SEC14L1, EHBP1, CEACAM6,
MAP1B, RRP7A, DST, DAG1, TAOK3, CCDC85C, CPLX2, MBNL1, PRDX5, COX8A, GCLM, TPR, TNFAIP8, PRKAR2A, NAMPT, LDLR, DNAJC22, APPL2, RNF111, ATP5F1E, RC3H1, AKR1C3, H4C3, RBMX, LRP6,
PLAA, TACC1, UBL4A, GLG1, G6PC3, ERCC8, ALG8, DENND5B, NRCAM, RBM47, SLC4A7, BLTP2, CCNK, RANBP2, NUP93, ANKRD11, RNFT2, LAMA5, TPI1, RPS3, TGFBR2, HPCAL1, TMCC1, KDELR1, KPNB1,
NSMCE2, DMWD, ZMYND8, BPTF, CPA6, MCM4, SRSF4, EMP2, PFN1, NDC1, SMYD3, CDC42SE2, RPL37A, BDP1, FAT1, ZMYND11, PSMB7, TCERG1, BAZ1B, ATP5MC2, EIF3J, RPS24, CDKAL1, SBNO1, ETFB

Down-regulated or lower (499):
AAK1, AATF, ABCC1, ABCC2, ABCC3, ABCC4, ACBD3, ACOX1, ACTN1, ACTN4, ACTR2, ACVR1, ACYP2, AFAP1, AFF1, AFF4, AGPAT5, AHNAK2, AK1, AKAP12, AKAP13, AMBRA1, ANKIB1, ANTXR1, ANXA11,
ANXA2, AOPEP, APBB2, APTX, ARF4, ARFGEF1, ARHGAP12, ARHGAP21, ARHGAP26, ARHGAP35, ARHGAP5, ARHGEF28, ARID4B, ARL6IP5, ASPH, ATOSA, ATP13A3, ATP1B1, ATP1B3, ATP5F1A, ATP6V0A1, ATP6V0D1, ATP8B1, ATP9A, ATXN1,
ATXN2, AUH, BABAM2, BAIAP2L1, BCAR3, BCAS3, BICD1, BIRC6, BLVRB, BMPR1B, BOD1L1, BRD10, CA12, CACNA1D, CADM1, CAMK2G, CANX, CAPN2, CAPNS1, CAPZA2, CCDC68, CCDC88A, CCDC91, CCNI, CCNT1,
CCSER2, CD46, CD55, CDK17, CDR2, CEMIP2, CEP192, CERS6, CFLAR, CHCHD3, CHD1L, CHD6, CKAP4, CLIC4, CLMN, CLU, CMTM8, CNNM2, CNOT1, CNOT4, CNTN1, CNTNAP3B, COP1, CP, CPEB4,
CPLANE1, CRK, CRTC3, CTPS2, CUL1, CUL3, CUX1, CYP20A1, CYP24A1, CYRIB, CYSTM1, DAPK1, DENND1A, DENND5A, DGKD, DGUOK, DIP2B, DIP2C, DLG1, DLGAP4, DNAAF9, DOCK4, DOCK5, DOCK9, DPY19L1,
DUSP16, EDARADD, EDEM3, EFNA5, EIF2AK2, EIF2S2, EIF3A, EIF3H, ENOSF1, EPC1, EPS8, ERBIN, ERP44, ESF1, ETF1, EVA1C, EVI5, EXOC6, EXT1, EYA4, EZR, FAF2, FAM168A, FAM234A, FBXO17,
FCGBP, FNDC3A, FNDC3B, FOSL1, FOXK1, FRK, FRYL, G3BP2, GABARAPL1, GALM, GALNT10, GARRE1, GCC2, GCLC, GCNT2, GCNT3, GFM1, GLE1, GLIS3, GMDS, GNS, GOLGA4, GOLGB1, GOLM1, GOLPH3,
GPATCH8, GPBP1L1, GPCPD1, GPRIN3, GRAMD1A, GRAMD1B, GRID1, GSE1, GSR, GTF3C1, GXYLT1, HECTD4, HECW1, HERC2, HERC4, HGSNAT, HIP1, HKDC1, HMCES, HNRNPC, HSP90B1, HSPD1, IGF2BP1, IGFBP3, IGFBP4,
IRS2, ITCH, ITGA3, ITGB4, ITPK1, ITSN2, JMJD1C, KANSL1, KANSL3, KDM2A, KIDINS220, KIF2A, KIF3B, KIFC3, KLF13, KLHL15, KMT5B, KPNA4, KRIT1, KRT7, LAMB1, LAMC1, LAPTM4B, LARP1B, LDLRAD3,
LGALS12, LGR4, LIMCH1, LITAF, LONP2, LPAR1, LPGAT1, LPP, LRBA, LRMDA, LRP8, LSM14A, MACF1, MAGED1, MAGI2, MAP3K2, MAP3K20, MAP3K21, MAP4K5, MARK3, MAU2, MCU, MDM2, MED13, MED27,
METTL16, MIA3, MINK1, MLPH, MMAB, MOB1A, MORF4L1, MORF4L2, MSI2, MTCL1, MTHFD1L, MTUS1, MUC5AC, MUC5B, MVP, MYADM, MYO5A, N4BP2L2, NANS, NBEAL1, NCOA3, NDEL1, NECTIN2, NF1, NFAT5,
NFE2L2, NFX1, NHSL3, NINL, NIPA1, NLGN4Y, NOL10, NOL9, NPAS2, NR1D2, NR5A2, NRP1, NTN4, NUAK1, NUMB, NUMBL, PAFAH1B1, PAPPA, PAPSS2, PAQR5, PARD3B, PAWR, PCED1B, PCNX1, PDCD6IP,
PDE10A, PDE4D, PDE7A, PDE7B, PDE8A, PDIA6, PDS5A, PDXDC1, PDZD8, PHC3, PHLPP1, PIAS1, PIGF, PIK3CB, PLA2G4A, PLAUR, PLCB1, PLD3, PLEKHA5, PLEKHA7, PLEKHH2, PM20D1, PMEPA1, POFUT1, PPARG,
PPP1R21, PPP2R3C, PPP4R3A, PPP6R1, PPP6R3, PRDX4, PRKCA, PRKD2, PRXL2A, PSMD2, PTEN, PTGR1, PTK2, PTPRA, PTPRG, PTPRJ, PUS7, R3HDM1, RAB10, RAB11FIP3, RAB1A, RAB3GAP2, RACK1, RAP1B, RBFOX3,
RBM20, RBM39, RBM6, RBPMS, RFX7, RHPN2, RIOK3, RNF10, RNF145, RNF157, RNF216, RORA, RPL13A, RPL31, RPL7A, RPS14, RPS16, RPS18, RPS19, RRBP1, RSF1, RSPO3, RUFY2, RUSC2, S100A4,
SCMH1, SDC1, SDCCAG8, SEC31A, SEC62, SENP6, SERPINA2, SH3PXD2B, SHTN1, SIK3, SIPA1L3, SKIC3, SLC22A3, SLC23A1, SLC2A3, SLC39A11, SMAD2, SMAD5, SMCHD1, SMOX, SND1, SNX14, SPAG1, SPAG9, SPATA6L,
SPATS2, SPRED2, SQSTM1, SREBF2, SRPK2, ST6GAL1, STAU1, STK24, STK39, STOX2, STX5, SUMF1, SUPT16H, SVIL, SYNE1, SYNE2, SYNJ2, TACC2, TANC2, TANGO6, TANK, TBC1D8, TCF7L2, TCP11L1, TESC,
TFPI, TGFBI, THADA, THRB, THSD7A, TIMP1, TLK2, TMED3, TMEM44, TMEM59, TNFRSF10B, TNRC18, TNS3, TPM2, TRA2A, TRAM1, TRIM9, TRIO, TRPM7, TSG101, TSPAN14, TTC28, TUBB, TXNRD1, UACA,
UBAP2, UBE2E2, UBE2H, UBXN2A, UGGT1, UGGT2, ULK2, ULK4, USP34, USP36, USP8, UTRN, VAC14, VKORC1, VMP1, VPS13B, VPS13C, VPS54, VPS8, VSIG10, VTA1, WDFY2, WDFY3, WDR12, WDR44,
WDR45B, WWP1, XRN1, YAP1, YWHAQ, ZBTB20, ZBTB4, ZC3HAV1, ZDHHC17, ZDHHC9, ZFAND3, ZFAND6, ZFC3H1, ZFHX3, ZFP36L2, ZFR, ZFX, ZFYVE9, ZNF146, ZNF280D, ZNF592, ZNF609, ZNF652, ZNRF3
